BRD-K51454562_-666_A375_6.0_h_10.0_um
Homo sapiens, Harmonizome dataset LINCS L1000 CMAP Signatures of Differentially Expressed Genes for Small Molecules

Set type: small molecule perturbation
Association: gene-small molecule associations by differential expression of gene following small molecule perturbation
Measurement: gene expression by L1000 assay

Increased expression (33):
- MMP7 (matrix metallopeptidase 7)
- LGALS2 (galectin 2)
- 1060P11.3
- PDZK1IP1 (PDZK1 interacting protein 1)
- SEZ6L2 (seizure related 6 homolog like 2)
- VAMP8 (vesicle associated membrane protein 8)
- ADGRG6 (adhesion G protein-coupled receptor G6)
- SLC11A2 (solute carrier family 11 member 2)
- SCGB2A1 (secretoglobin family 2A member 1)
- VTCN1 (V-set domain containing T cell activation inhibitor 1)
- BMP4 (bone morphogenetic protein 4)
- CYP3A5 (cytochrome P450 family 3 subfamily A member 5)
- HSPA1A (heat shock protein family A (Hsp70) member 1A)
- PSD3 (pleckstrin and Sec7 domain containing 3)
- HYOU1 (hypoxia up-regulated 1)
- ALDH1A2 (aldehyde dehydrogenase 1 family member A2)
- NR2F2 (nuclear receptor subfamily 2 group F member 2)
- MEST (mesoderm specific transcript)
- ARG2 (arginase 2)
- DMXL2 (Dmx like 2)
- PLAAT4 (phospholipase A and acyltransferase 4)
- UCP2 (uncoupling protein 2)
- SERPINA1 (serpin family A member 1)
- CHST15 (carbohydrate sulfotransferase 15)
- MTMR11 (myotubularin related protein 11)
- PTCH1 (patched 1)
- OLFM4 (olfactomedin 4)
- LOC100505650
- PDZK1 (PDZ domain containing 1)
- CYP1B1 (cytochrome P450 family 1 subfamily B member 1)
- GPX2 (glutathione peroxidase 2)
- RTN1 (reticulon 1)
- FTH1 (ferritin heavy chain 1)

Decreased expression (28):
- CAV1 (caveolin 1)
- CD59 (CD59 molecule (CD59 blood group))
- EGFR (epidermal growth factor receptor)
- FABP5 (fatty acid binding protein 5)
- FASN (fatty acid synthase)
- GPNMB (glycoprotein nmb)
- GRB7 (growth factor receptor bound protein 7)
- IFI27 (interferon alpha inducible protein 27)
- IFI6 (interferon alpha inducible protein 6)
- IL13RA2 (interleukin 13 receptor subunit alpha 2)
- KRT14 (keratin 14)
- KRT6B (keratin 6B)
- MFAP5 (microfibril associated protein 5)
- PCOLCE (procollagen C-endopeptidase enhancer)
- PLS3 (plastin 3)
- PLTP (phospholipid transfer protein)
- PRDX4 (peroxiredoxin 4)
- SELENOP (selenoprotein P)
- SERPINB2 (serpin family B member 2)
- SERPINF1 (serpin family F member 1)
- SPRR1B (small proline rich protein 1B)
- SRPX (sushi repeat containing protein X-linked)
- STK26 (serine/threonine kinase 26)
- TENT5A (terminal nucleotidyltransferase 5A)
- TFAP2B (transcription factor AP-2 beta)
- TPSAB1 (tryptase alpha/beta 1)
- TPSB2 (tryptase beta 2)
- TSPAN4 (tetraspanin 4)
